# RPL5

Organism: Homo sapiens
Source: Harmonizome dataset CM4AI KOLF21J CRISPRi Gene Perturbation Atlas
Set type: gene perturbation
Association: gene-gene perturbation associations by differential expression of gene A following perturbation of gene B
Measurement: gene expression by RNA-seq

ribosomal protein L5. Ribosomes, the organelles that catalyze protein synthesis, consist of a small 40S subunit and a large 60S subunit. Together these subunits are composed of 4 RNA species and approximately 80 structurally distinct proteins. This gene encodes a ribosomal protein that is a component of the 60S subunit. The protein belongs to the L18P family of ribosomal proteins. It is located in the cytoplasm. The protein binds 5S rRNA to form a stable complex called the 5S ribonucleoprotein particle (RNP), which is necessary for the transport of nonribosome-associated cytoplasmic 5S rRNA to the nucleolus for assembly into ribosomes. The protein interacts specifically with the beta subunit of casein kinase II. Variable expression of this gene in colorectal cancers compared to adjacent normal tissues has been observed, although no correlation between the level of expression and the severity of the disease has been found. This gene is co-transcribed with the small nucleolar RNA gene U21, which is located in its fifth intron. As is typical for genes encoding ribosomal proteins, there are multiple processed pseudogenes of this gene dispersed through the genome. [provided by RefSeq, Jul 2008] (NCBI Entrez Gene Database, 6125)

Increased expression (298):
RASEF, C16orf54, HGH1, CNGA4, PROCR, PFKFB1, XKR5, C19orf44, WAS, HPSE2, ARID5B, ZNF337, GRAMD1C, METTL1, EFCAB6, MCM10, DNAJB7, ABCC8, PRADC1, CLIP3, L3HYPDH, SVIP, RTN4RL2, PSTPIP2, ALKBH6,
ZC3H18, SERF1B, CD200R1, DHRS13, MPI, H2BC11, KCNIP3, SMPD2, ZNF723, GRIN2C, RAB27A, TRIM47, EBF1, ETV5, KLHDC3, IVD, PCGF1, CCSER1, RCAN1, ADAMTS1, ZBTB33, FBXL6, TUG1, MND1, BAG2,
PNPLA8, FUT8, LGALSL, GRAMD2A, CYP2R1, NFAT5, PGD, TIMM13, BEST4, ACSL6, GOT1, TGFBI, ARSA, FGD3, TMPRSS11E, FGF22, CFAP74, TMPRSS11A, FBLN5, SCN2A, SLC6A3, MAPRE3, ATP6V0E2, SLC39A5, ZNF517,
SMOC1, AKAP5, FBXO4, CCM2L, NUDT8, DPEP1, RUNDC3A, KCNB2, ECEL1, PLEKHJ1, BMP8A, RASSF10, IQCC, VSTM2L, GABBR2, TMEM151B, SACK1H, IGFL4, CTHRC1, CCL3L3, GNL3, FUCA1, KREMEN2, TMEM240, CHGB,
NOL3, CLSTN2, TUBE1, HACL2, H2BC12, SMIM36, H3C1, MELTF, NFIX, ZNF70, USP6, KY, BEND5, ZNF527, TNNC1, ZNF225, SPATA31C2, MLN, MYL11, DNAI7, ZC3H11C, HEMK2, MRFAP1L2, TEX53, ZNG1C,
H2BC8, INSYN1, ACP7, H3C10, SPDYE10, TAFA1, TAFA3, NTMT2, SPACA9, SLC2A6, TMEM190, XKR7, ACP2, ANXA10, OR8D4, FAM43A, PPP1R42, LCA5, IRF7, CLDN5, CCDC13, PCDHA4, DNAI2, GMEB1, DPF1,
FAM3D, HAPLN2, EID3, SPATA2L, UGT2B7, BCO2, ATP4A, CNTN3, LRRN4CL, ZNF688, ASIC1, MCMDC2, SAMD10, ABHD15, GJD3, PRR14, C1QL3, KLHL35, APBA1, TAC1, CPA2, IRGM, SNX32, CCDC25, DRD4,
APBB1IP, COX6C, SHISA8, P2RY11, CCDC183, SEC14L4, DENND1C, KLK14, ZNF543, NAALADL1, FBXO32, PCDHGB4, NACAD, MARCKS, ENDOU, MAGT1, ANKLE2, CDC5L, HDAC10, CDC20B, EBLN2, SIT1, ZDHHC11B, AQP7, ZFP92,
SLC31A2, NOAZFP, NMBR, KLHL14, INSL3, MTM1, ABI3, ARHGAP40, CDADC1, GAS2L1, ZBTB7B, CCDC71, TTC22, TEX29, BTG4, PDK2, LOXHD1, CISH, AARD, LRRC17, MXRA8, LSMEM1, EPHA8, AGER, GDPD4,
XIRP2, USP18, PRPH2, DLX2, PLAC8, SCD5, HSPD1, CCDC178, SUSD2, TIE1, KRTAP5-5, RAMP1, RPL37, SNRNP70, TSHR, FAM81B, SNAI1, MAFF, MMRN2, CORIN, NEUROD1, ICAM1, ICAM5, SLC22A9, VCX,
WDR5B, GMFG, CA10, CUBN, ZNF343, ABI3BP, LRRC61, GPRIN3, BHMT2, RASSF9, SLC39A13, PGBD4, MYO1H, RNF139, SNX15, DKK2, NLRP1, NUTM2G, ARHGEF6, ZNF382, MAPK12, ZNF385C, DNAJC28, WDR72, TSPAN33,
HSPB8, GOLT1B, KPNA7, SMYD2, NBPF9, CPZ, ARMCX5, OR56B1, LPO, CHRDL2, ZNF408, ZNF404, CDYL2, GNB3, AZU1, KCNK17, SAP25, OTOGL, C10orf95, RPS6KL1, CIB2, TMEM86A, CCDC88B

Decreased expression (179):
PDPK1 SIRT5 ELOVL4 GPATCH1 TEX15 TAF1A MAK16 PNPLA6 PEX14 SLC12A4 ZNF800 KCNQ3 ANKEF1 ZGPAT IDH3B FEZ1 GASK1A CDKN1A SDHAF3 RAD9A NPRL3 METTL25B MSANTD3 REL LRRC47
TTC8 WDR89 PLBD2 PTK2 CACNA1D NPC1 H3C2 ABCA7 CAB39L ZNF18 IPPK MPV17L MME MNS1 CKAP2L ENDOV PODXL2 PHC2 A2ML1 STK16 COQ10B ZNF423 MARCHF8 GFOD1 FLYWCH1
BCLAF3 DAZL CEACAM1 MTURN AKAP19 ASPN DUSP1 RLIG1 MARCHF11 TSPOAP1 ZNF182 OSBPL5 TLCD4 INSYN2B DISP3 IGFBP6 SLC16A3 ARMC3 PIGA SRF SNX21 CATSPERG PDE6B CDH7 ACP5
PIGM PZP VPS18 MYBPC2 HBQ1 APOLD1 MYOCD MTHFD1 MPDU1 RFX5 LRRC49 ENDOG PCBP4 DPEP3 NGFR OMD GDPD1 ADAMTS8 MTG2 KIF6 ERCC4 NANOGP8 SCHIP1 ALOX12B FAM151B
TMEM37 ALDH5A1 FAHD2B CFAP44 BMPER NPY1R RNF122 APOL2 ANGPTL2 ZNF763 RBP7 MAST3 SVOPL SLC10A7 POLL CCDC80 MSRB1 P4HTM GMPPB DNAAF3 SOCS2 CDCA3 BRI3BP TPM1 PPP2R3C
USP42 TBC1D22A RTN4R TRABD ATP8B2 ANK3 PTPN13 SLC18A2 SYT9 RASSF2 NOTCH1 YJU2B QPCT ABHD14A CRYBA4 H2AX YJU2 HDHD5 BTBD8 CNNM2 NFKBIA SORL1 EFHD1 EML2 BAG3
TARBP2 RABL2B ZNF669 TMEM248 ENHO TIMP3 SUPT7L MED31 ANKRD18B DUSP12 UBTD1 POFUT2 ZNF10 SOX3 THNSL2 VWDE NAA15 DLL3 DKK3 PHLDA1 SLC25A14 GTF3C2 E2F1 ZC2HC1C RNF14
PLEKHG1 FEZF1 COL5A1 BLTP1
